BRD-A02710418_Meptazinol hydrochloride_MCF7_6.0_h_10.0_um
Homo sapiens, Harmonizome dataset LINCS L1000 CMAP Signatures of Differentially Expressed Genes for Small Molecules

Set type: small molecule perturbation
Association: gene-small molecule associations by differential expression of gene following small molecule perturbation
Measurement: gene expression by L1000 assay

Increased expression (15):
LUM, ZNF217, H1-2, S100A9, TRPS1, MUC16, JCHAIN, CLEC2B, CPB1, TCF4, GREM1, 1060P11.3, KRT81, SULF1, MEIS2

Decreased expression (9):
GSTM3, IFI44L, GPX3, SRPX, RNF167, TFF3, IGF2BP3, CSRP2, CYBA
